Gene set: tranexamic-acid
Species: Homo sapiens
Database: Harmonizome dataset LINCS L1000 CMAP Chemical Perturbation Consensus Signatures
Set type: small molecule perturbation
Association: gene-small molecule associations by differential expression of gene following small molecule perturbation
Measurement: gene expression by L1000 assay

Increased expression (20):
- TATDN2 (TatD DNase domain containing 2)
- SLC5A6 (solute carrier family 5 member 6)
- HDHD3 (haloacid dehalogenase like hydrolase domain containing 3)
- ATP2B2 (ATPase plasma membrane Ca2+ transporting 2)
- PRPF4 (pre-mRNA splicing tri-snRNP complex factor PRPF4)
- VTCN1 (V-set domain containing T cell activation inhibitor 1)
- DSCAM (DS cell adhesion molecule)
- BSPRY (B-box and SPRY domain containing)
- WDR45B (WD repeat domain 45B)
- FSD1 (fibronectin type III and SPRY domain containing 1)
- MTMR1 (myotubularin related protein 1)
- SERPINA4 (serpin family A member 4)
- ARHGEF9 (Cdc42 guanine nucleotide exchange factor 9)
- UGT8 (UDP glycosyltransferase 8)
- CUEDC1 (CUE domain containing 1)
- ITIH1 (inter-alpha-trypsin inhibitor heavy chain 1)
- TOR1B (torsin family 1 member B)
- PLPPR1 (phospholipid phosphatase related 1)
- POLE3 (DNA polymerase epsilon 3, accessory subunit)
- GPR17 (G protein-coupled receptor 17)

Decreased expression (35):
- RPL6 (ribosomal protein L6)
- HSPD1 (heat shock protein family D (Hsp60) member 1)
- GLI2 (GLI family zinc finger 2)
- EPHB2 (EPH receptor B2)
- CCDC181 (coiled-coil domain containing 181)
- DNAI2 (dynein axonemal intermediate chain 2)
- CTNND1 (catenin delta 1)
- ZNF480 (zinc finger protein 480)
- BBS7 (Bardet-Biedl syndrome 7)
- RPS25 (ribosomal protein S25)
- TTTY15 (testis expressed transcript, Y-linked 15)
- FAT4 (FAT atypical cadherin 4)
- CCDC33 (coiled-coil domain containing 33)
- SPAG6 (sperm associated antigen 6)
- OSGIN2 (oxidative stress induced growth inhibitor family member 2)
- ZNF214 (zinc finger protein 214)
- RPL4 (ribosomal protein L4)
- RRAD (RRAD, Ras related glycolysis inhibitor and calcium channel regulator)
- USP9Y (ubiquitin specific peptidase 9 Y-linked)
- MTAP (methylthioadenosine phosphorylase)
- EIF1AY (eukaryotic translation initiation factor 1A Y-linked)
- NLGN4Y (neuroligin 4 Y-linked)
- ME1 (malic enzyme 1)
- CNGB1 (cyclic nucleotide gated channel subunit beta 1)
- NACA (nascent polypeptide associated complex subunit alpha)
- ADGB (androglobin)
- MTUS2 (microtubule associated scaffold protein 2)
- AKR7A2 (aldo-keto reductase family 7 member A2)
- ICAM3 (intercellular adhesion molecule 3)
- RPS27A (ribosomal protein S27a)
- TBX1 (T-box transcription factor 1)
- ABHD6 (abhydrolase domain containing 6, acylglycerol lipase)
- ATP2C2 (ATPase secretory pathway Ca2+ transporting 2)
- RPL11 (ribosomal protein L11)
- TTLL5 (tubulin tyrosine ligase like 5)
